CRCGN013_HEPG2_24H:K21
Homo sapiens, Harmonizome dataset Carcinogenome Chemical Perturbation Carcinogenicity Signatures

phenobarbital, sodium 10.0 um perturbation at 24 h in HEPG2 (Carcinogenome)

Set type: small molecule perturbation
Association: gene-small molecule perturbation associations by differential expression of gene following small molecule perturbation
Measurement: gene expression by L1000 assay

Increased expression (18):
CHN1, GPER1, PPARG, AMDHD2, CYCS, NOSIP, ADAT1, JADE2, GRWD1, HLA-DMA, SATB1, CIAO3, MLLT11, BZW2, DYRK3, RXYLT1, CEP57, ANO1

Decreased expression (23):
LDHD, PCNA, HMGCS1, THAP11, SCAND1, IARS2, ITGAE, ZNF586, COG2, PPP2R5E, SNX11, TXNDC9, G3BP1, MAPK13, PKIG, HERPUD1, RBM15B, DSTN, PLA2G6, SLC7A5, CST8, KLC3, STAB2
